Organism: Homo sapiens
Source: Harmonizome dataset LINCS L1000 CMAP CRISPR Knockout Consensus Signatures
Set type: gene perturbation
Association: gene-gene associations by differential expression of gene A following perturbation of gene B
Measurement: gene expression by L1000 assay

Increased expression (250):
CXCL9, HS2ST1, SLC38A1, SRC, TSPAN13, MAP7, REEP1, TGFB1, SIK1, CDC20, SLC1A1, ADGRG6, NSMF, BCL7B, STXBP2, PXDC1, SKIC2, CDCA4, MN1, NUDT9, HSPA1A, DMTF1, KRT17, SPON2, BGN,
SPARCL1, EZR, ADGRG2, PLXNB2, DKFZP586I1420, CBX6, PLK1, LAMP5, SLCO4A1, PRKCZ, WASF1, HAUS3, NBL1, DKK1, IGFBP1, GBP1, CRTC3, NXN, BAD, GCH1, COL6A2, KANK1, LMO2, SNAP23, ENPP1,
CRISPLD2, SLC39A14, CENPT, CLTB, MAT2A, LAMA5, PLXNA1, FASN, BRD4, CACNA2D2, CYP26B1, ELN, PDLIM7, SMC1A, PNN, SDC4, SLC20A1, FST, BANP, MET, PUDP, AGT, LAMB1, BCAT2, SGK1,
AMDHD2, MICAL2, BMP2, ELF4, COMP, GPC3, USP36, SLC7A5, DNAJC12, ACTN4, PXMP2, MFAP2, DNMT3A, DHRS2, ACD, ASPN, COL10A1, LPCAT1, PTGIS, ZBED1, SMTN, ZCCHC14, CGA, GRK5, JAK1,
CCL19, FGFR3, INPP5A, GNA11, PSD3, SORBS3, TARDBP, CXCL14, ANXA10, RASIP1, CLDN1, MMP1, CPS1, REC8, PLCXD1, MT1M, RRAGA, LYZ, EFHD2, CSRP1, CST6, LTBP2, AEBP1, TAP1, ZYX,
STK25, NAXD, ATP13A2, PCDH17, PDLIM5, LCAT, TFF2, SPHK1, KLHL23, SMARCA1, FHIP2B, TNK2, MYRF, MFAP4, INTS1, CPNE1, RAD23A, IL6R, DVL1, ARHGEF10, CPB1, PKP1, TKFC, LRRC15, TP53BP2,
HMGN3, ABHD3, ANXA3, EHBP1L1, UGT2B28, PTPN3, TES, RUNX3, HSPA2, MSH6, PCGF3, GPR161, TMEM106C, FUBP1, IGHMBP2, SUB1, MIR22HG, IGF2BP3, CCNE1, POMZP3, DDX39A, WARS1, NPIPA1, HNRNPM, FBXO2,
PHKA2, DDAH1, RAPSN, THOC6, STC2, AIM2, VEGFB, SKP2, ODC1, SLC38A2, CTH, GPX7, CPT1A, HIP1R, MXD4, ITPR3, FOXM1, PARP12, HSD17B2, TNFRSF10B, TIMP1, CCNL2, P4HTM, FARP1, SLC6A8,
FAM169A, DUSP5, XIC, OFD1, NLRP2, IRAG2, TNIP2, SLC2A6, OTUD3, APOA1, USP22, VCAM1, CALD1, LRP5, ANKRD12, APOD, MYO10, RAMP1, ACADVL, PLEK, PDZK1, FIP1L1, IRAK1, PRMT7, PHF10,
DAPK1, PKD1P1, TACC3, CTNND1, MPRIP, CYB5R3, SOWAHC, WSB1, CHAC1, LRRC1, AKR7A2, TIMP3, RANGAP1, SKI, LGR4, PTGS2, ATP13A3, LIMA1, ZNF395, MCM5, RAD9A, CHPF, BSG, APOM, DNMT1

Decreased expression (250):
SSBP2, CYP1B1, CXCL12, LTF, BHLHE41, OLFM4, UCHL1, SLC5A6, CASP10, PADI2, HLA-DQA1, FIS1, CHI3L1, MYB, FAM171A1, CYP4B1, MAL, S100A9, IKBKE, OXA1L, EIF1AY, DDR2, SCD5, IGFBP5, ITGA4,
PITX3, CEP15, TLR4, PDZK1IP1, GABRP, HBB, DPYD, ID4, NPIPB3, KRT15, RNASE6, PUF60, FCGBP, NRN1, WDR7, NEBL, ALCAM, MME, LCN2, ZNF652, KDM5D, TADA2A, GIMAP6, LY96, MS4A3,
SCGB1D2, TRMT2B, IGLL1, RARRES1, DOK5, TAGLN2, FCER1A, RRS1, GYPC, HNMT, CSTA, SCGB2A1, PHLDA1, MAP2K6, RNASE3, PI3, JCHAIN, MMP8, DEPTOR, GIMAP4, AUTS2, NES, NREP, ERAP2, RSL1D1,
CCNA1, ACP3, FGF13, GALNT7, OPHN1, SFRP4, GUSBP3, RPS4Y1, RUBCNL, RNASE2, EDEM3, CRABP1, PNMA8A, MNDA, FABP7, SORBS2, SLC26A2, IFI44L, ANXA1, DEFB1, CFI, TUBB2A, CRISP3, MAB21L2, TM9SF3,
GUCY2C, NELL1, SCN3A, ALOX5AP, CLIC5, CLCA4, MZB1, TSPAN31, PLBD1, FCGR2B, CRABP2, CEACAM5, GBE1, ITGAM, TMEM255A, RCBTB2, IMPDH2, TRIB2, COG7, ARHGAP15, PCDH9, PBX3, MRPL33, CPQ, SELL,
BEX4, S100B, TACSTD2, NRCAM, MUC16, HBD, ATP10B, FAR2, GATC, ROBO1, STAC, PHACTR4, COX15, CELF2, GAP43, RNF125, DCLK1, CLC, PTPRO, ENC1, PIGR, FXYD3, PCOLCE2, TLR5, UGP2,
GPM6B, AKT3, CRYBG1, ATP5PD, FOLR1, EYA2, KCNN4, SLPI, CTSG, GAPDH, BCL11A, CHD7, WFDC2, DEPP1, PRKCQ, CLEC4A, ANK2, S100A7, MPPED2, CPA3, DDX11, NMB, CLDN8, CEACAM7, MUC4,
CTSS, RPS6KA2, ARL4A, GPR183, PTPN22, SFRP1, NOC3L, TREM1, GPM6A, OXTR, TARBP1, FLI1, BPI, MRPS33, ABCG2, KRCC1, ZFP36L2, GPR65, MAB21L1, MED6, SKIC8, CEACAM1, CA12, MUC5B, KCTD12,
AOX1, JPT2, EEF1D, PLPP3, LRIG1, IGFBP2, TARP, TCN1, CCN5, COMMD10, LRRC37A3, PLAUR, SLC4A4, MAF, IGBP1, TFPI2, FHIT, MANSC1, ADH1B, RPS17, SRPX, S100A8, CSGALNACT1, BEX3, PTPRN2,
PEX2, GALC, NDP, AKAP12, SLC22A4, PELI2, PRG2, COX5B, CCR2, CNTNAP2, AP1S2, OTULINL, LPAR6, H2AC6, LGR5, SOX11, TNFSF10, IRS2, RMND1, COX7B, ANXA2P2, LTA4H, GNS, TLE4, GCA

Set: NACA2
nascent polypeptide-associated complex alpha subunit 2.  (NCBI Entrez Gene Database, 342538)
Link: https://ncbi.nlm.nih.gov/gene/342538
